# (R)-Verapamil (hydrochloride)_LS 180

Organism: Homo sapiens
Source: Harmonizome dataset Tahoe Therapeutics Tahoe 100M Perturbation Atlas
Set type: drug perturbation
Association: gene-drug perturbation associations by differential expression of gene following drug perturbation
Measurement: gene expression by RNA-seq

(R)-Verapamil (hydrochloride) perturbation in LS 180 cell line (Tahoe Therapeutics)

Increased expression (100):
SLC12A2 GAPDH LMO7 LDHA SPTBN1 KRT18 EPS8 MYO1E NFAT5 KLF5 ATP2B1 MED13 TNFRSF21 EXT1 SCD CEMIP2 ERRFI1 LGR4 PPP3CA FAT1 ITPRID2 LOC102724023 ITGA2 AREG AFF1
TXNIP GAREM1 PDZD8 EHF CD44 SOX9 ARHGAP42 MBNL1 MUC13 GDA ITGA6 ARHGAP26 PELI1 SLC7A11 RPS4X PTPRR HSPA8 TSC22D1 CLCN3 ARL15 PABPC1 CRIM1 SERPINB1 EREG HSPD1
ADGRV1 HSP90AB1 ACSL3 PCK1 TGFBR2 MACF1 CEMIP USP53 ASPH PDE10A TRIM2 PRELID2 TGFBR3 IQGAP1 PLS1 SLC7A1 UBE2H LAMA4 EPCAM FOXO1 PTBP3 KIAA1328 PRG2 APP PKP2
SQSTM1 CYB5B RPLP0 DUSP4 FBXO11 DNAJC1 NCOA7 DYNC1H1 EPB41L2 KMT2E SEMA3C PITPNC1 STT3B ENO1 EXPH5 ARL6IP1 CAPRIN1 SMAD2 SLCO1B3 RNF43 CTNNB1 SERINC5 BHLHE40 DIAPH3 ARHGEF12

Decreased expression (100):
- NPSR1 (neuropeptide S receptor 1)
- PTMA (prothymosin alpha)
- RPS6 (ribosomal protein S6)
- AGAP1 (ArfGAP with GTPase domain, ankyrin repeat and PH domain 1)
- GRIN2B (glutamate ionotropic receptor NMDA type subunit 2B)
- TMSB10 (thymosin beta 10)
- ESYT2 (extended synaptotagmin 2)
- FLNB (filamin B)
- MGAT5 (alpha-1,6-mannosylglycoprotein 6-beta-N-acetylglucosaminyltransferase)
- PIGR (polymeric immunoglobulin receptor)
- HSPA5 (heat shock protein family A (Hsp70) member 5)
- KMT2C (lysine methyltransferase 2C)
- ZFAND3 (zinc finger AN1-type containing 3)
- NALF1 (NALCN channel auxiliary factor 1)
- PPARG (peroxisome proliferator activated receptor gamma)
- SLC35F3 (solute carrier family 35 member F3)
- BACE2 (beta-secretase 2)
- EZR (ezrin)
- MUC6 (mucin 6, oligomeric mucus/gel-forming (gene/pseudogene))
- ACTN4 (actinin alpha 4)
- GMDS (GDP-mannose 4,6-dehydratase)
- PARD3 (par-3 family cell polarity regulator)
- KDM4C (lysine demethylase 4C)
- GBE1 (1,4-alpha-glucan branching enzyme 1)
- MUC5AC (mucin 5AC, oligomeric mucus/gel-forming)
- CCNY (cyclin Y)
- NFIA (nuclear factor I A)
- GREB1L (GREB1 like retinoic acid receptor coactivator)
- GOLGA4 (golgin A4)
- ZCCHC7 (zinc finger CCHC-type containing 7)
- SRRM2 (serine/arginine repetitive matrix 2)
- ZNF292 (zinc finger protein 292)
- AHNAK (AHNAK nucleoprotein)
- CALB1 (calbindin 1)
- RNF217 (ring finger protein 217)
- P4HA1 (prolyl 4-hydroxylase subunit alpha 1)
- DLG1 (discs large MAGUK scaffold protein 1)
- ONECUT3 (one cut homeobox 3)
- GLG1 (golgi glycoprotein 1)
- MDM2 (MDM2 proto-oncogene)
- MAML3 (mastermind like transcriptional coactivator 3)
- RAP1B (RAP1B, member of RAS oncogene family)
- RPS6KA5 (ribosomal protein S6 kinase A5)
- BCAT1 (branched chain amino acid transaminase 1)
- MCTP2 (multiple C2 and transmembrane domain containing 2)
- BTBD9 (BTB domain containing 9)
- SLC2A1 (solute carrier family 2 member 1)
- GPHN (gephyrin)
- PDE4D (phosphodiesterase 4D)
- TPT1 (tumor protein, translationally-controlled 1)
- RAD51B (RAD51 paralog B)
- FNDC3B (fibronectin type III domain containing 3B)
- MECOM (MDS1 and EVI1 complex locus)
- UBA6 (ubiquitin like modifier activating enzyme 6)
- RIN2 (Ras and Rab interactor 2)
- SLC5A3 (solute carrier family 5 member 3)
- EPB41 (erythrocyte membrane protein band 4.1)
- PTK2 (protein tyrosine kinase 2)
- NCOR2 (nuclear receptor corepressor 2)
- FGD4 (FYVE, RhoGEF and PH domain containing 4)
- VEGFA (vascular endothelial growth factor A)
- SLC35A3 (solute carrier family 35 member A3)
- IMMP2L (inner mitochondrial membrane peptidase subunit 2)
- ARHGAP6 (Rho GTPase activating protein 6)
- MSI2 (musashi RNA binding protein 2)
- SORBS2 (sorbin and SH3 domain containing 2)
- RPS12 (ribosomal protein S12)
- SAMD5 (sterile alpha motif domain containing 5)
- DENND1A (DENN domain containing 1A)
- NDRG1 (N-myc downstream regulated 1)
- MON2 (MON2 regulator of endosome-to-Golgi trafficking)
- TBC1D22A (TBC1 domain family member 22A)
- SLC10A7 (solute carrier family 10 member 7)
- COG5 (component of oligomeric golgi complex 5)
- CD46 (CD46 molecule)
- SBF2 (SET binding factor 2)
- SEC24D (SEC24 homolog D, COPII component)
- P4HB (prolyl 4-hydroxylase subunit beta)
- TNS4 (tensin 4)
- SETD5 (SET domain containing 5)
- FAM13A (family with sequence similarity 13 member A)
- PICALM (phosphatidylinositol binding clathrin assembly protein)
- IARS1 (isoleucyl-tRNA synthetase 1)
- GFPT1 (glutamine--fructose-6-phosphate transaminase 1)
- HNRNPU (heterogeneous nuclear ribonucleoprotein U)
- FUT8 (fucosyltransferase 8)
- KRT8 (keratin 8)
- LRBA (LPS responsive beige-like anchor protein)
- PDIA3 (protein disulfide isomerase family A member 3)
- GSK3B (glycogen synthase kinase 3 beta)
- MTHFD1L (methylenetetrahydrofolate dehydrogenase (NADP+ dependent) 1 like)
- BIRC6 (baculoviral IAP repeat containing 6)
- CDK13 (cyclin dependent kinase 13)
- PHKB (phosphorylase kinase regulatory subunit beta)
- PARD3B (par-3 family cell polarity regulator beta)
- CCDC91 (coiled-coil domain containing 91)
- RTN4 (reticulon 4)
- LIMCH1 (LIM and calponin homology domains 1)
- FNIP1 (folliculin interacting protein 1)
- RPL31 (ribosomal protein L31)
